Organism: Homo sapiens
Source: Enrichr library LINCS L1000 Chem Pert Consensus Sigs
Set type: genes differentially expressed after treatment with a drug or compound
Resource: https://maayanlab.cloud/sigcom-lincs/#/Download

Up-regulated or higher (248):
ACAA1, ACLY, ADCY1, ADI1, AHR, ALDH1A3, ALOX5, ANXA10, APBB2, APOD, AQP3, ARHGAP29, BANK1, BMP2, C1QA, C1QB, C2CD5, CALCA, CAPN2, CASP2, CASP7, CAV1, CAV2, CCL18, CCL19,
CCN3, CD53, CDCA4, CDCP1, CISH, COCH, COL4A5, COTL1, CRAT, CREBL2, CSGALNACT1, CTSH, CTSV, CXCL10, CXCL11, CXCL14, CXCL9, CYBA, CYBB, DCUN1D4, DDX42, DEFB1, DEGS1, DEPTOR, DKK1,
DNM1L, DPYD, DYNLT3, EFNA1, EIF2S3, EIF5, EIF5A, ELF3, ELK3, EPHA3, EPHX1, ERAP2, ERP29, ESR1, ETV5, FGF13, FLRT3, FRZB, FUT8, FYB1, FZD6, GAB2, GALC, GCH1, GEM,
GJA1, GNG10, GPM6B, GPRC5A, GSTT1, GULP1, GZMA, HDAC9, HES1, HGF, HHEX, HLA-DMA, HLA-DPA1, HLA-DQB1, HLA-DRA, HMGB3, HMGCS1, HMGCS2, HNRNPH2, HOXB2, HOXB6, HOXB7, HSD17B11, IFITM2, IGF2BP3,
IKZF1, IL13RA2, IL6ST, IL7R, INPP4B, IRS2, ITGA4, ITPRID2, JPT1, JUP, KIF2A, KLF10, KLK11, KRAS, LAMC1, LEF1, LEPR, LIF, LPAR6, LTF, MAGEA12, MAGEA6, MAGEB2, MAN1C1, MAP4K4,
MAP9, MAPT, ME1, MGP, MMP7, MNDA, MOXD1, MPC2, MPDZ, MT1F, MT1G, MT1X, MT2A, NBPF10, NCAM1, NFAT5, NID2, NKG7, NME5, NNMT, NPRL2, NPTX1, NR2F1, NUTF2, OLFM4,
P2RY13, P4HTM, PBLD, PCP4, PEX11A, PHKA1, PIK3CD, PIP, PLAAT3, PLAAT4, PLAT, PLCB1, PLK2, PLOD2, POLE3, PPP1R3C, PRAME, PRDX2, PROM1, PRPF4, PRR15L, PTP4A1, PYCARD, QSOX1, RAB14,
RAB8A, RBP1, RCAN2, REEP1, RGS4, RHOB, RHOD, RIPK2, RNASE2, RNASET2, S100B, S100P, SAP30, SCPEP1, SCUBE2, SERINC5, SERPINA1, SERPINA3, SFTPC, SH3BGRL, SHB, SHOC2, SLC1A1, SLC25A14, SLC30A1,
SLC31A2, SLC3A1, SLIT2, SMARCD3, SMS, SOAT1, SOD2, SOX9, SPIN1, SPRY4, SST, ST6GALNAC2, STC2, STIMATE, STK26, STK39, SULF1, TBC1D9, TBXA2R, TCL1B, TF, TFPI2, TGFA, TIAM1, TIMP1,
TM7SF2, TMX4, TNFAIP2, TPD52L1, TSPAN14, TTLL7, TUBB4A, TXNDC9, TXNIP, UCP2, UFL1, UGCG, VCAM1, WASF1, WASHC4, WSB1, WWTR1, XK, YME1L1, YWHAH, ZNF239, ZNF586, ZNF91

Down-regulated or lower (247):
ABCG1, ABLIM1, ACAT2, ACSL5, ACTA1, ADAMTS5, ADARB1, ADH5, ADIPOR2, AEBP1, AKR1B10, AKR1C3, ALDH1A2, ALDH3A1, ALDH3B2, ALDH5A1, ALOX5AP, ANPEP, ANXA5, APOA1, ARNT2, ASPH, ATP5F1B, ATP8B4, AUTS2,
BASP1, BEX1, BEX3, BMP7, BRINP3, BTBD3, BTG3, CA12, CANT1, CCDC69, CD1B, CD1E, CDC42EP3, CDH1, CDH17, CEMIP, CEP57, CES1, CHMP3, CHRDL1, CIAO3, CLTB, CNR1, COL16A1, COLEC12,
COQ8A, CPA3, CPE, CRABP2, CRK, CST3, CTNNBL1, CYC1, CYCS, DAB2, DAPK1, DCLK1, DIPK1A, DKK2, DLK1, DOK5, DPYSL3, DUSP2, E2F2, EAF2, EDEM1, EEF1A2, EGFL6, EGR2, EIF1AY,
ELN, EMX2, EPHB2, FABP4, FAM107A, FAM117A, FBLN2, FCGBP, FGFR1, FGFR4, FILIP1L, FKBP11, FMO1, FN1, FNBP1, FOXN3, GALNT12, GALNT6, GAS1, GGH, GNAS, GPX7, GRAMD2B, GSTA1, GSTP1,
HACD1, HERC5, HERC6, HEY1, HEY2, HIP1, HMG20B, HNMT, HSPA8, ID1, ID3, IFI16, IFI27, IFI44, IFI44L, IFIT1, IGF1, IGFBP2, IKBKE, IL10RB, KDM3A, KLF4, KRT81, KYNU, LAMB3,
LBP, LCK, LGALS4, LGR5, LIMA1, LMCD1, LMNA, LRBA, MAB21L2, MAGI2, MAP7, MARCKS, MEIS1, MFNG, MGLL, MMP1, MSLN, MSX1, MUC2, MUC5B, MX1, MXI1, MYL2, NCOR2, NES,
NFATC3, NOTCH1, NPR3, NR1I2, NYNRIN, OAS1, OAS2, OAS3, ODAM, ODC1, OLFM1, PBX1, PBX3, PCOLCE2, PDE4DIP, PDGFRA, PDGFRL, PEA15, PER1, PHACTR4, PI3, PIGN, PLA2G2A, PLA2G4C, PLAGL1,
PLEKHM1, PMEPA1, PNOC, POU2AF1, PTK2, PTPRD, PTPRN2, PUF60, PVALB, RABAC1, RABEP2, RBM38, RCN1, RNASE1, ROBO1, RSAD1, RUNX3, RYR1, S100A7, SDC2, SEL1L3, SELENOP, SFRP4, SH3BGRL3, SH3BP4,
SIRT3, SLC2A1, SLC2A10, SLC35G2, SLC38A1, SLC38A2, SLPI, SMARCC2, SNAI2, SPINK2, SPINK4, SPON1, SPP1, TAF7, TAOK3, TAPBPL, TARBP1, TBC1D16, TCEAL9, TCF4, TGFBI, TIMM22, TLR4, TNFRSF17, TNKS,
TNNC1, TNNT1, TP53I3, TPSAB1, TPSB2, TSC22D1, TSPAN8, TUBB2A, TUBB6, TYMS, UAP1, UBE2G2, USP11, VASH2, WDR45, WIPI1, YES1, YWHAB, ZBTB38, ZHX2, ZNF185, ZNF652

Set: Fleroxacin
